Erdafitinib _NCI-H460
Homo sapiens, Harmonizome dataset Tahoe Therapeutics Tahoe 100M Perturbation Atlas

Erdafitinib perturbation in NCI-H460 cell line (Tahoe Therapeutics)

Set type: drug perturbation
Association: gene-drug perturbation associations by differential expression of gene following drug perturbation
Measurement: gene expression by RNA-seq

Increased expression (100):
HSP90AB1, HSP90AA1, EEF2, HNRNPA1, LDHA, HSPD1, MCL1, GRAMD1B, NPM1, RPS12, ASPH, HSP90B1, CXCL8, TXNRD1, HNRNPA2B1, NAP1L1, PABPC1, ENO1, TPM3, PCBP2, SET, ESYT2, SPTBN1, RPS4X, RPL23,
CENPF, NAMPT, DYNC1H1, TOP2A, HSPA8, PDIA6, GDA, DNAJC5, RPS2, RPL3, CDH11, NDRG1, EEF1A1, SFTPA2, TRIO, MKI67, TNFAIP3, CD109, EZR, RPS27, MYH9, RPS17, RPL26, DST, SAMD4A,
ANXA1, PGK1, PRRC2C, YBX1, RPL17-C18orf32, EIF1, KYNU, RPL7, NQO1, RACK1, RPL30, SRRM2, MORF4L2, FTL, USP9X, RPL37A, LAMC1, FLNB, RPL12, KTN1, MT2A, RPS19, IPO7, ELL2, SLC25A5,
DDIT4, YWHAE, RPS8, CRIM1, COL8A1, HNRNPU, NUCKS1, RPL31, BNIP3, HSPA9, SERBP1, MYOF, ERRFI1, CALR, TGFBR1, EEF1G, APLP2, SPTAN1, CALM1, MATR3, RPS3, ENAH, CHD1, KRT19, SMC1A

Decreased expression (100):
- FN1 (fibronectin 1)
- PDE4D (phosphodiesterase 4D)
- CD55 (CD55 molecule (Cromer blood group))
- GAPDH (glyceraldehyde-3-phosphate dehydrogenase)
- PDE3A (phosphodiesterase 3A)
- HSPA5 (heat shock protein family A (Hsp70) member 5)
- CDH13 (cadherin 13)
- TPT1 (tumor protein, translationally-controlled 1)
- ADAMTS6 (ADAM metallopeptidase with thrombospondin type 1 motif 6)
- PLEKHA5 (pleckstrin homology domain containing A5)
- NALF1 (NALCN channel auxiliary factor 1)
- PLCB1 (phospholipase C beta 1)
- PSD3 (pleckstrin and Sec7 domain containing 3)
- SEMA3A (semaphorin 3A)
- TM4SF1 (transmembrane 4 L six family member 1)
- PTMA (prothymosin alpha)
- STC1 (stanniocalcin 1)
- AGAP1 (ArfGAP with GTPase domain, ankyrin repeat and PH domain 1)
- RPS24 (ribosomal protein S24)
- PCBP3 (poly(rC) binding protein 3)
- HLA-B (major histocompatibility complex, class I, B)
- DPP10 (dipeptidyl peptidase like 10)
- PITPNC1 (phosphatidylinositol transfer protein cytoplasmic 1)
- TFPI2 (tissue factor pathway inhibitor 2)
- COL5A2 (collagen type V alpha 2 chain)
- VCL (vinculin)
- RBMS3 (RNA binding motif single stranded interacting protein 3)
- AUTS2 (activator of transcription and developmental regulator AUTS2)
- TMSB10 (thymosin beta 10)
- DHRSX (dehydrogenase/reductase X-linked)
- NCKAP5 (NCK associated protein 5)
- PTPRM (protein tyrosine phosphatase receptor type M)
- P3H2 (prolyl 3-hydroxylase 2)
- ASH1L (ASH1 like histone lysine methyltransferase)
- SCD (stearoyl-CoA desaturase)
- RPS6 (ribosomal protein S6)
- SOX4 (SRY-box transcription factor 4)
- IGFBP3 (insulin like growth factor binding protein 3)
- MDM2 (MDM2 proto-oncogene)
- CUX1 (cut like homeobox 1)
- GNAS (GNAS complex locus)
- WARS1 (tryptophanyl-tRNA synthetase 1)
- LSAMP (limbic system associated membrane protein)
- INHBA (inhibin subunit beta A)
- ADGRD1 (adhesion G protein-coupled receptor D1)
- WSB1 (WD repeat and SOCS box containing 1)
- TENM3 (teneurin transmembrane protein 3)
- CHL1 (cell adhesion molecule L1 like)
- ERC2 (ELKS/RAB6-interacting/CAST family member 2)
- SLC7A2 (solute carrier family 7 member 2)
- STEAP1B (STEAP family member 1B)
- CTNND2 (catenin delta 2)
- RASSF8 (Ras association domain family member 8)
- BCAS3 (BCAS3 microtubule associated cell migration factor)
- VIM (vimentin)
- ESM1 (endothelial cell specific molecule 1)
- S100A6 (S100 calcium binding protein A6)
- SMYD3 (SET and MYND domain containing 3)
- CSGALNACT1 (chondroitin sulfate N-acetylgalactosaminyltransferase 1)
- PCDH15 (protocadherin related 15)
- BZW1 (basic leucine zipper and W2 domains 1)
- SRGN (serglycin)
- SEMA3D (semaphorin 3D)
- AGR2 (anterior gradient 2, protein disulphide isomerase family member)
- SERPINE2 (serpin family E member 2)
- SLC25A37 (solute carrier family 25 member 37)
- TTC28 (tetratricopeptide repeat domain 28)
- KIAA0825 (KIAA0825)
- FNDC3B (fibronectin type III domain containing 3B)
- NRCAM (neuronal cell adhesion molecule)
- RTN1 (reticulon 1)
- TFPI (tissue factor pathway inhibitor)
- ITGA2 (integrin subunit alpha 2)
- SLC16A6 (solute carrier family 16 member 6)
- SLC38A2 (solute carrier family 38 member 2)
- NT5C2 (5'-nucleotidase, cytosolic II)
- UNC5D (unc-5 netrin receptor D)
- SLC44A1 (solute carrier family 44 member 1)
- MAML3 (mastermind like transcriptional coactivator 3)
- RPL38 (ribosomal protein L38)
- PPIB (peptidylprolyl isomerase B)
- DENND1A (DENN domain containing 1A)
- DOCK5 (dedicator of cytokinesis 5)
- NHS (NHS actin remodeling regulator)
- MTHFD1L (methylenetetrahydrofolate dehydrogenase (NADP+ dependent) 1 like)
- SOX6 (SRY-box transcription factor 6)
- AHNAK (AHNAK nucleoprotein)
- LAMB1 (laminin subunit beta 1)
- NCOA7 (nuclear receptor coactivator 7)
- ANKHD1 (ankyrin repeat and KH domain containing 1)
- THSD4 (thrombospondin type 1 domain containing 4)
- DNER (delta/notch like EGF repeat containing)
- ACTG1 (actin gamma 1)
- ZMYND8 (zinc finger MYND-type containing 8)
- SSBP2 (single stranded DNA binding protein 2)
- RPL6 (ribosomal protein L6)
- IFIH1 (interferon induced with helicase C domain 1)
- RBFOX1 (RNA binding fox-1 homolog 1)
- TPM4 (tropomyosin 4)
- SCN3A (sodium voltage-gated channel alpha subunit 3)
